# Pemigatinib_NCI-H23

Organism: Homo sapiens
Source: Harmonizome dataset Tahoe Therapeutics Tahoe 100M Perturbation Atlas
Set type: drug perturbation
Association: gene-drug perturbation associations by differential expression of gene following drug perturbation
Measurement: gene expression by RNA-seq

Pemigatinib perturbation in NCI-H23 cell line (Tahoe Therapeutics)

Increased expression (100):
- HSP90AB1 (heat shock protein 90 alpha family class B member 1)
- TFPI2 (tissue factor pathway inhibitor 2)
- ELL2 (elongation factor for RNA polymerase II 2)
- LRPPRC (leucine rich pentatricopeptide repeat containing)
- HSP90AA1 (heat shock protein 90 alpha family class A member 1)
- PDE4D (phosphodiesterase 4D)
- KTN1 (kinectin 1)
- PCBP2 (poly(rC) binding protein 2)
- KCNQ5 (potassium voltage-gated channel subfamily Q member 5)
- VIM (vimentin)
- CSDE1 (cold shock domain containing E1)
- YBX3 (Y-box binding protein 3)
- PRKDC (protein kinase, DNA-activated, catalytic subunit)
- KPNA4 (karyopherin subunit alpha 4)
- MCTP1 (multiple C2 and transmembrane domain containing 1)
- PABPC1 (poly(A) binding protein cytoplasmic 1)
- EIF2AK2 (eukaryotic translation initiation factor 2 alpha kinase 2)
- ASH1L (ASH1 like histone lysine methyltransferase)
- EXOC6B (exocyst complex component 6B)
- JMJD1C (jumonji domain containing 1C)
- RAB7A (RAB7A, member RAS oncogene family)
- ADAR (adenosine deaminase RNA specific)
- ETNK1 (ethanolamine kinase 1)
- UAP1 (UDP-N-acetylglucosamine pyrophosphorylase 1)
- SRPK1 (SRSF protein kinase 1)
- EIF4G3 (eukaryotic translation initiation factor 4 gamma 3)
- BRAF (B-Raf proto-oncogene, serine/threonine kinase)
- UBE2H (ubiquitin conjugating enzyme E2 H)
- TAOK1 (TAO kinase 1)
- CTNNA1 (catenin alpha 1)
- NIPBL (NIPBL cohesin loading factor)
- SUPT16H (SPT16 homolog, facilitates chromatin remodeling subunit)
- TXNRD1 (thioredoxin reductase 1)
- DDX5 (DEAD-box helicase 5)
- UBR5 (ubiquitin protein ligase E3 component n-recognin 5)
- TEAD1 (TEA domain transcription factor 1)
- TPM3 (tropomyosin 3)
- FOS (Fos proto-oncogene, AP-1 transcription factor subunit)
- EEF1A1 (eukaryotic translation elongation factor 1 alpha 1)
- YAP1 (Yes1 associated transcriptional regulator)
- TRIO (trio Rho guanine nucleotide exchange factor)
- SLC2A3 (solute carrier family 2 member 3)
- GATAD2B (GATA zinc finger domain containing 2B)
- ETS1 (ETS proto-oncogene 1, transcription factor)
- BMAL2 (basic helix-loop-helix ARNT like 2)
- CCNL1 (cyclin L1)
- PLS3 (plastin 3)
- CUX1 (cut like homeobox 1)
- DENND4A (DENN domain containing 4A)
- RLF (RLF zinc finger)
- PPFIA1 (PPFI scaffold protein A1)
- MAP4 (microtubule associated protein 4)
- VCL (vinculin)
- IPO7 (importin 7)
- SFPQ (splicing factor proline and glutamine rich)
- POTEF (POTE ankyrin domain family member F)
- SEMA3C (semaphorin 3C)
- NUP153 (nucleoporin 153)
- UBE3C (ubiquitin protein ligase E3C)
- CTTNBP2NL (CTTNBP2 N-terminal like)
- RBM25 (RNA binding motif protein 25)
- MIPOL1 (mirror-image polydactyly 1)
- MARCHF4 (membrane associated ring-CH-type finger 4)
- PHF20 (PHD finger protein 20)
- CCND2 (cyclin D2)
- TENM1 (teneurin transmembrane protein 1)
- PPM1L (protein phosphatase, Mg2+/Mn2+ dependent 1L)
- SETD5 (SET domain containing 5)
- TPI1 (triosephosphate isomerase 1)
- CMSS1 (cms1 ribosomal small subunit homolog)
- VPS13A (vacuolar protein sorting 13 homolog A)
- APLP2 (amyloid beta precursor like protein 2)
- AHNAK (AHNAK nucleoprotein)
- RAB1A (RAB1A, member RAS oncogene family)
- MLLT10 (MLLT10 histone lysine methyltransferase DOT1L cofactor)
- CXADR (CXADR cell adhesion molecule)
- WNK1 (WNK lysine deficient protein kinase 1)
- PDE10A (phosphodiesterase 10A)
- IGF2BP1 (insulin like growth factor 2 mRNA binding protein 1)
- STAT3 (signal transducer and activator of transcription 3)
- DYRK1A (dual specificity tyrosine phosphorylation regulated kinase 1A)
- STAT1 (signal transducer and activator of transcription 1)
- RB1CC1 (RB1 inducible coiled-coil 1)
- AHCYL1 (adenosylhomocysteinase like 1)
- IRF1 (interferon regulatory factor 1)
- CHD1 (chromodomain helicase DNA binding protein 1)
- ERRFI1 (ERBB receptor feedback inhibitor 1)
- BBX (BBX high mobility group box domain containing)
- SEPTIN2 (septin 2)
- SLC38A2 (solute carrier family 38 member 2)
- DGKH (diacylglycerol kinase eta)
- SRGAP1 (SLIT-ROBO Rho GTPase activating protein 1)
- SIN3A (SIN3 transcription regulator family member A)
- KMT2C (lysine methyltransferase 2C)
- RALGAPA1 (Ral GTPase activating protein catalytic subunit alpha 1)
- HNRNPM (heterogeneous nuclear ribonucleoprotein M)
- TBL1XR1 (TBL1X/Y related 1)
- CCT5 (chaperonin containing TCP1 subunit 5)
- NUFIP2 (nuclear FMR1 interacting protein 2)
- KDM3B (lysine demethylase 3B)

Decreased expression (100):
THSD4, RPL35A, AKAP12, TANC2, TPT1, RPL37, RPL37A, GBE1, ZCCHC7, HMGA2, ATG7, AFF3, OSMR, RPS27A, CSGALNACT1, RPL38, RPL9, TMSB10, RPS21, HSPA5, PDLIM5, KCNMA1, RPL5, AKT3, DOCK5,
RPS13, FMNL2, USP34, SHANK2, HSP90B1, RPL12, CAVIN1, RYK, RPS24, POMP, S100A11, RAD51B, TM4SF1, THADA, MTHFD1L, EXOC4, ST3GAL3, RPL26, RPS3, RPS23, RPS6, RNF213, RPLP1, MT2A, UBE2E2,
RPS27, PDSS2, PRRC2B, MAGI2, DENND5B, RAB10, TBCA, MYL12A, RPS29, RPS8, NPAS2, EIF5B, NT5E, CD109, RPS17, HLA-B, EGFR, RPS25, ENOSF1, GCC2, RPS11, COMMD1, ASCC3, EEF1B2, RPL31,
ADARB2, NDRG1, ATF6, NACA, TUBA1C, UBC, WNT2B, CDCP1, ZNF609, KIAA1958, AGAP1, H3-3B, CFAP44, MCL1, CRK, RPL32, CERT1, RPS15, NCOA7, PATJ, LOXL2, RHBDD1, MYOM1, MYL12B, BBS9
